Organism: Homo sapiens
Source: Enrichr library L1000 Kinase and GPCR Perturbations
Set type: genes differentially expressed after knockdown, knockout, mutation or overexpression of the named gene
Resource: https://clue.io/

Up-regulated or higher (300):
HECA BTBD18 PRDM4 ADAM10 ZNF324 AXIN1 SNRNP70 PKD2L2 FAM182B FSTL4 RIOK2 HOXA6 DENR MAMLD1 MYBBP1A TCHH TMA16 AGGF1 DCAF4 ULK4 MTNR1A STXBP5L IFNA21 TREX1 PABPC3
F2RL2 HSD3B1 RBM19 GLG1 TNPO3 WBP4 GNG12 CERT1 SLC35E2A PIK3R3 RPL38 PMS2P3 ABI2 ENTREP2 IRX4 GRTP1 NTNG1 HCP5 EAPP TRPV2 MTHFSD ZHX3 LINC02249 LILRA1 FBXL8
RGS14 OSBPL2 MEF2D ZNF667 PPP4R2 TRIM66 WDR41 RPS24 PLA2G2E HLCS ZNF79 PPP1R3D FAF2 PIAS2 RPL37A TCL1A FKBP14 BRCA2 NKAPD1 ACTN2 BTRC PPFIA2 CACNG2 ZNF324B ATXN2
OR2J3 FLRT1 PSMD1 COPS5 PFKL TTC23 ROCK1 CELF1 LOC647070 RAD9A ADRB1 GFPT1 P2RY10 TECPR2 DOCK6 NUP43 ANXA2P1 LSM7 CCDC177 NBR1 DAPP1 WASF3 RPS15 APOL5 RPL39L
TTC12 CPN2 CSK RSRC2 RAB2A TFPT MEAK7 TXNIP SCMH1 POLR3E TNFRSF1B DNAH3 EIF3E STAC GABRB1 LRP2BP ING2 GAD2 POLE UPF2 INTS9 MAGIX ERCC1 FOXRED2 PAX7
LRCH1 EEF1G MKRN3 XYLB BMP5 LARP4B MDN1 RNF17 ZSWIM1 HRH3 MRPL41 MFSD11 NGRN GARNL3 GPN2 POU4F3 MTMR7 ZNF391 ADAMTSL4 SPG21 EIF4E2 OR3A1 BMS1 RBM15 LOC100272228
FANCA ARGLU1 DNAH2 MAPK4 CTSB MAP1A PLA2G10 SNX1 KRT12 UTP11 AGRP PDIA5 KLHL29 C16orf95 OMG ADPRH ANGPTL8 CYP4F8 ZNF493 ZXDC FOXO1 IFNA2 BTAF1 CALD1 LOC100506571
CLDN11 NOL10 DYRK2 SSBP1 CUEDC1 SERHL2 ING3 CTIF TCL1B OR1G1 CTPS2 TADA2A ZNF451 RPS27L MCC DARS1 BNIP1 DOT1L KSR1 ZNF668 HR44 HCG9 NSUN6 GABRR1 TTYH1
RAP1GDS1 TP53BP2 FAM120C MSH3 SLC26A6 SLC4A5 DCLRE1C SEPTIN7 GUCA1B PRKCG NLE1 NUFIP1 BCCIP MKRN2 PMPCB TOB2 CCT8L2 SRRT HRC DTNA RPA4 LINC00574 GGTLC2 ZNF446 SLC36A1
LOC729164 BTBD1 SEC31B EPCAM TTLL5 FNBP4 SYNJ2 ZW10 MGC2889 MLLT1 DLEC1 RBM25 SCIN GABRB2 PRMT2IP FOXD2 ALOX15B KHDC4 RPLP2 MZB1 MSN DELE1 NCLN KCNMB3 NPDC1
KLHL27 ARFGEF2 ZNF16 ADCYAP1R1 ZBTB24 DALRD3 PYGL LRP5L ZNF197 FOXN3-AS2 MIPEP TBX1 KIF3A GFM1 DICER1 USPL1 BAIAP2L2 CDK4 GLUD2 STK25 RPL21 PABPC4 NUBPL NCDN ANGEL1
PRO2964 EDDM3A C2CD2 ARHGEF4 TMEM209 COA7 HOXA4 ADM2 CREBBP APOOL MYT1L LDLR ADAMTS20 CYP2A6 CTNNA1 ADISSP PALLD ABCG5 KRTAP2-4 ADCY7 CCL13 FER DLX2 PHF3 DCAF17

Down-regulated or lower (300):
FRMD8, THTPA, ZBTB7B, MYL10, FOXN2, CYP21A2, OLR1, ZWINT, OR3A2, ABCC6, TIMM10B, LLGL1, PDE1B, IP6K1, CXCR6, STUB1, GET3, KCND1, OSBPL10, ADCY10, EPB41L4A-DT, EPB41L1, SLC9D1, RANBP10, TRIM10,
ALG12, CORO2A, ALOXE3, ABCG4, PCDHA2, MYH15, FAM163A, BMP15, PEX1, ZNF257, IVD, RNF123, EPB42, AQP7, VPS54, TOM1, AAGAB, CSF2RA, PELP1, COL19A1, PSD, LOC100131532, GP5, LPCAT3, ZNF254,
GTF3C5, NOL4, CNBP, C11orf58, KCNV1, PCBP1, OR2J2, SCN3B, WHR1, PRR14, OAS1, CRYBA1, PAIP2B, SYP, DRP2, FAABTP, SMYD2, RTN4, PSMB1, KIR3DS1, GOLT1B, RPRM, DNAAF8, EPB41, MCF2L2,
MMP11, KCNV2, THPO, ACTR1B, SLC4A10, WNT11, VPS53, TRPC6, DNAJB6, SNCG, ADCY2, DAZL, PRKCI, SPSB3, SCNN1A, DYNC1LI2, CYCS, FOXH1, PTH, CYP4A11, TUBB7P, LDHAL6B, RPE65, COL13A1, P2RY6,
LRP10, NUCB2, POU1F1, ARSB, UTRN, PCDHGA11, NEMP1, HLA-DQB1, N4BP2L1, CMA1, RBM12B-AS1, FGF23, PCDHGB6, NIN, TNNI3K, PRPS1L1, MCF2L, KIAA0408, MCM6, HCRTR1, POU6F1, ROM1, ATP6AP1, S100A5, LINC00837,
LOC80054, AGBL3, C22orf31, ZNF671, SLC4A2, ATF7IP, HOXD12, NBL1, MLF2, DDO, OTULINL, RFPL1, CLEC1A, POU6F2, H2AP, ZNF675, S100A13, PDE12, DLX4, TOP6BL, ACTL6B, ARAP1, PTPRN, TRPC7, GNRH1,
HTR6, SLC5A5, TIGD6, GABARAPL2, ACSL6, ITGB1, TP53TG5, ZNF41, CD160, SZRD1, DOCK3, CHRNB3, IFIH1, TP53AIP1, EPHA7, TNFRSF11A, DAB2, KCNH1, MAPRE3, ACADVL, ZNF43, KRT83, SMG5, GH2, MSX2,
SEC14L4, STAG1, DKKL1, SOX14, TBX6, OR1A1, GFI1B, CACNA1S, GID4, PLEKHG6, NDUFAF5, HDGF, MARK2, SLC24A1, PTDSS1, CDC42EP4, TACR3, CYB561, OR7E87P, ZER1, UBXN4, BTN1A1, LOC100505650, SH3BP1, DSTNP2,
FUBP3, STK38L, UCP3, KCNJ3, IKZF4, DIAPH2-AS1, KCNB2, SQSTM1, FCGR1A, STAU2, PPP2R5A, NUP210, SIRT5, TEX13A, MAP3K9, CHRNB4, H2AC14, HTR1D, RIMS1, AOX1, ASTE1, RNPEPL1, INA, MRPS10, BPY2,
DR1, GRPR, SLC25A12, SPRYD7, SERPINI1, GUCY1A2, GRAMD1C, RND3, LILRB5, ANK1, DEF8, VHL, ING4, SCARF1, DNAJA1, CYLC1, IRGC, MBD2, RAB3IL1, KIR2DS3, GRK4, INPP5K, TRD, HADHA, ALDH5A1,
SLC19A4P, RALB, RHO, SYT13, TRIM3, FUT9, PRM1, RPA2, CRADD, SLC25A31, CNGA3, H4C1, AAK1, SPACA1, BORCS6, RCE1, ANKRD49, THOP1, GRIP1, SLC22A14, SLC22A6, LINC00339, DRG2, ADCK2, ALOX12,
ARNT, CDH9, LIM2, PNLIP, TMEM242, STYK1, CCDC86, BPNT1, HCG26, TNP2, ACE2, ECEL1, IFT57, ATP2B3, CAPN10, MREG, ITGAE, PBOV1, MAGEC3, ATP8B3, INVS, FMO6P, TXNDC15, GLE1, GFOD2

Set: GPR19 knockdown 96h A375
